Organism: Homo sapiens
Source: Harmonizome dataset Tahoe Therapeutics Tahoe 100M Perturbation Atlas
Set type: drug perturbation
Association: gene-drug perturbation associations by differential expression of gene following drug perturbation
Measurement: gene expression by RNA-seq

Increased expression (100):
DST, TRIO, IGF1R, RACK1, SAMD4A, TENM3, CDC73, SEMA3C, FLNA, TLK2, HNRNPA2B1, ERBB4, RPL3, TENM2, ZEB2, SPAG9, H1-5, PRELID2, PRAG1, PPFIBP1, SLC5A3, ZNF608, SHROOM3, GBE1, N4BP2L2,
NTM, CENPF, EPC1, LCLAT1, MYO10, RPS26, LARP4B, ATF7IP, IFIH1, EFNA5, HEY1, MPG, LAPTM4B, LAMP1, TBL1XR1, ANXA1, PDE10A, C7orf57, KLF7, PI4KA, KIF4A, RFX3, ATAD2B, WNK1, SOX5,
HDAC8, PSD3, DDOST, PHF14, MYO9A, KCNQ5, MAP3K7, PRKD1, COLGALT2, ARL15, ANXA5, MYH9, TENT4B, TMED2, ETS1, SMURF2, GSN, DYRK1A, UBAP2L, CNIH4, UACA, PREPL, HAPSTR1, RPTOR, CDH4,
ZNF385D, NAV3, CDKAL1, DLGAP1, SATB2, TLK1, MT2A, CGN, CCT2, ESPL1, RABGAP1L, RPL13A, UAP1, CLINT1, FBXO34, ECHDC1, KATNBL1, SPOCK1, ITPR2, SERINC1, OGT, EIF4H, ZNF217, RPS15A, BCAS3

Decreased expression (100):
VIM TMSB10 PTMA HSP90AB1 GAPDH RPS16 HSP90B1 HSPA5 UBC TOP2A RPS27A ACTG1 AHNAK NPM1 HSP90AA1 ENO1 POTEF COL3A1 MDK THBS1 RPS8 COL1A2 ADGRL2 WSB1 IMMP2L
ATP5F1B PEG10 COL5A2 MARCKS ARL6IP1 RPL5 NAP1L1 S100A10 PDIA3 PCBP2 PGK1 NUCKS1 CALU PHIP MYL6 PTGES3 RPLP1 APP PDIA4 RPS6 BAZ1A YES1 ANXA2 PSMA7 HNRNPU
SET RPS25 RTN4 RPL23 TPT1 HMGB2 ACTN4 CALR LDHA EMP1 TSC22D2 ACTR2 YAP1 RAD21 PFN1 DNAJC5 COL11A1 ZFAND3 ITGAV HMGB1 KHDRBS1 PCDH9 SF3B2 SEPTIN7 NIPBL
LOC102724023 JUN SERBP1 GNAS RPS21 ADAM9 RPL32 RALGAPA1 KDM3A DSCAM PRKDC BMPR1A EIF4A1 PPP1CC RHEB TUBA1B LRPPRC P4HB GARS1 PRRC2C ZC3H15 RPS24 SLC38A2 SUPT5H UBE2K

Gene set: Levobupivacaine (hydrochloride)_NCI-H661
Levobupivacaine (hydrochloride) perturbation in NCI-H661 cell line (Tahoe Therapeutics)
